Organism: Homo sapiens
Source: Enrichr library LINCS L1000 Chem Pert Consensus Sigs
Set type: genes differentially expressed after treatment with a drug or compound
Resource: https://maayanlab.cloud/sigcom-lincs/#/Download

Up-regulated or higher (248):
NPIPB3, CDKN2C, MXRA5, PHGDH, CPNE1, GRAMD1C, ERLIN1, DMBT1, ZNF217, MICAL1, RAMP1, JAG1, ZBTB20, TACC2, HNMT, MSANTD2, ADGRG2, TBCB, ADH1C, PQBP1, NR3C2, DGLUCY, NUDCD3, HSD17B11, TSPAN1,
XPNPEP2, GUSB, ACVR1B, BPHL, ADH1B, RARRES2, ACSL5, SP100, NT5E, ARHGEF6, DDAH2, ALDH1A2, RAC2, IFI27, C1R, CEACAM7, PDGFRL, GSPT2, C2CD5, ASPN, TMEM255A, CTSB, SERPING1, CAVIN3, CLIP2,
SULT1A1, PDLIM4, FAXDC2, CES1, ZNF652, GTF2H3, GSDMB, HLA-DRB1, MT1G, PDGFRA, ADGRG6, ID3, CSTA, KANK2, PLAT, TFPI, TP53I3, SLC2A10, MSLN, PHF20, SORBS3, MYH11, EIF1AY, PSMB9, TST,
SCPEP1, OAS3, RFTN1, MT1M, IFIT3, LAMA4, EEF1A2, AGR2, ADGRE5, FBP1, GSDME, ACTG2, TSPAN8, ABHD2, MLPH, IGFBP2, KIF2C, ZFP36L1, PAPSS2, SETD1B, MT1HL1, TXNIP, PRUNE2, PPT1, SCAND1,
FABP1, SEMA5A, CCNB2, FMOD, HPGD, RPS4Y1, PLBD1, MUC5B, XPNPEP1, SYNRG, MAOA, COLEC12, PGAP3, C2, TNFRSF1A, STAG2, NOTCH2, KLHL27, MX1, KDM5D, NUPR1, ARNT2, ZEB1, CDC20, BCHE,
LDOC1, CALR, DYNC1LI2, MUC4, PLAAT4, SPINK1, PSMD2, HEXB, NDN, APOL3, GPKOW, PDZK1IP1, TNFSF13, NOTCH2NLA, CRISP3, FXYD6, MMP9, CDH1, PTPRE, BIRC3, PLAC8, LY75, PCGF2, CD40, FGFR1,
EXT1, TYROBP, CHI3L1, APLP2, FCGBP, NRP1, VAMP8, WDR13, CD14, JCHAIN, IRS1, C1RL, TNS3, ALDH2, TMEM123, AOX1, BST2, CLIP3, DIPK1A, TNFSF10, MAGEF1, ISG15, TRIM8, JADE2, XPO7,
LEFTY1, MX2, RTN3, PPFIBP2, NFATC3, MT1F, TNKS, HOXB6, PDE4A, NAV2, MED1, CRYBG1, ARHGDIB, CTSH, LGALS3, DEFB1, C2CD2, RASSF4, PBX3, CAPG, IFIT1, IL10RB, IFI16, MAGED1, LAPTM5,
EFNA5, ATP8B1, HOXB2, TP53, ACAD8, NFAT5, CDKN1B, ELF3, APOL1, ID1, FZD2, CST3, MMP12, TNIP1, LY6E, MGLL, CXCL14, SLC7A7, CD1C, IGFBP1, OAS1, SFRP1, PCCA, ZNF185, TWF2,
PSMB8, CCL21, TMC5, IRS2, MT1E, MT1H, LPIN2, LPP, PLEKHA5, SIDT2, TGM2, MMP7, FCGR2C, SELENBP1, SERPINA1, RSAD2, NID1, NDC80, SQSTM1, PRKCA, SCNN1A, SLC43A3, CSF2RB

Down-regulated or lower (244):
HSPA6, LPAR6, LCN2, CCDC86, KLK7, ITGAE, HDDC2, GNAI1, S100P, UCHL1, YWHAZ, BAG2, ANXA1, NDUFAF4, S100A9, DIO2, MARCKSL1, SERPINE2, KRT23, KRT6A, AP1S2, ATP6V1G1, SEC61G, SLC1A3, CITED1,
SCD, MAP1LC3B, EREG, DHCR7, DNAJA1, DLK1, SERPINB2, IER5, FASN, KRT17, UFM1, ACP6, TRAPPC3, LYPLA1, MRPS30, GPM6B, HEY1, PCSK6, EIF5A, TSPAN13, TEX10, RAD23B, TNFRSF21, NRCAM, PMPCA,
SLC6A3, KLK11, SLC17A3, TARP, PEA15, LDLR, AKIRIN1, MSMO1, TES, BCAT1, CTNNAL1, ZNF165, PSMA6, ZMAT3, KRT10, DNAJB9, CYP51A1, MRPS2, FJX1, GPR37, DEFA4, BAALC, P2RX5, CBFB, TIMM17A,
CRYAB, TUFT1, CSRP2, SERPINI1, S100A12, PTRH2, APOC1, POLR2K, NPR3, UQCRH, YRDC, PPP1R15A, IDI1, ISCA1, GRPEL1, COL15A1, TRPS1, NRIP3, CRK, PPBP, SCGB2A2, TRH, PTP4A1, CADM1, MTRR,
TNFRSF12A, IL13RA2, BAG3, MAP7, COMP, KRT6B, KLK6, ALOX15B, CDH18, TFRC, CMC2, GALNT2, HMGCS1, CTSV, ADGRL2, OLR1, MALL, AKR1C1, MRPS16, RRP15, YME1L1, RCAN1, DNAJB1, ARPP19, LGALSL,
PPP6C, MAPK1, EIF5, VLDLR, ACLY, NEBL, ELOVL5, ATG101, PIEZO2, JARID2, SLC25A32, STAR, SH3BGR, HSPA4L, ENY2, SQLE, EEF1E1, ARPC5L, KDM3A, ACYP2, GAL, KLK10, TXNDC9, IGSF1, C1QBP,
COMMD3, AKR1C2, DEPTOR, CDKN1A, CPB1, BBIP1, NDUFB6, CCN3, ALG8, QDPR, NR1H2, MPHOSPH6, NR2F1, CHMP4A, EGR1, THBS2, GOLT1B, CAMP, P4HA1, TPD52, SCRN1, KRT16, CKS2, BICD2, B4GALT6,
CLIC4, DBI, MED21, INSIG1, PEG10, THBS1, CTTN, IDH3A, MMP10, S100A7, PTBP3, CCNC, S100A8, SMYD2, ALDOA, TYRP1, PPIF, NEFH, MAN1A1, NR4A1, PLK2, FGFR3, UCHL3, PTHLH, SLC2A5,
DHRS2, KLF9, AMD1, TPD52L1, KLK5, TIMM9, AGT, SLC16A1, PCDH17, S100A10, HACD1, MAGEA3, MGAM, DNAJC1, EGLN3, GLRX2, KRT14, FOS, JMJD6, MRPS12, RIDA, NDUFA8, CD38, NHERF1, TSPAN7,
SYT1, STOM, ATF3, ISG20, ME1, INSL3, TMEM70, AMMECR1, TFB2M, CEACAM8, DYRK3, PRMT1, ESRP1, RGCC, TAGLN2, GJA1, FABP7, ITM2A, PLP1

Gene list: EO-1428
